Set: ATM KD HUMAN GSE54268 SAMPLE 689
Species: Homo sapiens
Database: KEA3, kinase perturbations GEO library
Content: genes that change after a single kinase is perturbed (GEO study)

Genes (345):
ABCB6, ABCC2, ABCC3, ABLIM3, ACAA2, ACKR3, ACOX2, ACSL1, ACY1, AIF1L, AKR1B1, AKR1B10, AKR1B15, AKR1C2, AKR1C3, AKR1C4, ALDH3A1, ALDH3A2, ALDH5A1, ANGPT1, ANKRD33, ANPEP, APRT, ARHGAP32, ARID5B,
ARK2C, ARL14, ARSD, ART3, ASS1, ATOSA, ATP5MK, ATP6V0E2, ATP6V1B1, AZGP1, BAIAP2L2, BAMBI, BCKDHA, BCL6, BCO1, BGN, BICDL2, BIN1, BNIP3L, BSPRY, C1QTNF1, C5orf46, CA2, CA9, CALB2,
CAT, CCL20, CD14, CD163L1, CD70, CDC42EP4, CEACAM1, CEBPD, CELSR3, CES1, CFB, CFD, CHCHD10, CHDH, CHURC1, CITED2, CKLF, CLCA2, CLDN1, CLDN8, CLIC3, CNFN, CNKSR3, COBL, COL8A1,
COX7A1, COXFA4L3, CPVL, CRABP2, CRACDL, CRIP1, CSGALNACT1, CST6, CTSD, CTSH, CTSO, CTXN1, CXADR, CXXC5, CYB5A, CYBA, CYBRD1, CYP1A1, CYP1B1, CYP24A1, CYP26B1, CYP4X1, DBNDD1, DCN, DDIT4L,
DECR1, DECR2, DEFB1, DENND11, DENND2D, DIO2, DPP7, E2F2, ECH1, ECHDC3, ELF3, ELL3, EPDR1, EPHX1, EPOP, ERRFI1, ERVMER34-1, ETFDH, EVPL, F12, FABP4, FAM234A, FAP, FBP1, FBXL16,
FBXO32, FERMT2, FGF2, FTH1, FTH1P3, FXYD3, GABRE, GBP2, GCHFR, GCLC, GCNT3, GDF15, GDPD3, GFOD2, GLB1L2, GLRB, GLS, GNE, GPNMB, GSE1, GSTK1, H1-2, H2AJ, HBP1, HMGCS2,
HOXA10, HOXA5, HOXA9, HOXC13, HS3ST3A1, HS6ST2, HSPA1B, HTATIP2, ICA1, IDH2, IGFBP3, IL17C, IL20RB, IL6, IMMP2L, IMPA2, IRX3, IRX5, ITGB2, KCTD20, KLHL24, KLK5, KRT15, KRT24, KRT80,
KRTCAP3, KYNU, LAGE3, LAPTM4B, LCN2, LCP1, LEMD1, LGALS7B, LIMCH1, LOC644936, LOC93622, LOX, LPL, LRP3, LXN, LY6E, LYPD3, LYRM1, MAFB, MANSC1, MAP3K5, MARCKSL1, MFSD1, MGP, MGST2,
MINDY4, MIR100HG, MSLN, MSRB2, MUC1, MXD4, MYEOV, MYLIP, MYO5C, NAMPT, NAT14, NCCRP1, NCOA7, NET1, NHERF1, NINJ1, NIPSNAP1, NMB, NME3, NME4, NOA1, NOTCH3, NOX5, NPEPL1, NQO1,
NR4A2, NUP210, NUPR1, OSGIN2, OXR1, P3H2, PADI4, PAM, PAPPA, PCED1B, PCMTD1, PCOLCE2, PCSK5, PDGFC, PDK4, PDZK1IP1, PGD, PI3, PINK1, PIP, PLAAT3, PLAAT4, PLAC8, PLCXD3, PLPP2,
PLXDC2, PNLIPRP3, POGLUT3, PON2, PPP1R9A, PSCA, PTGES, PTK6, QPCT, RAB26, RAP1GAP, RARRES1, RBM47, REPIN1, RERG, RNF24, ROS1, RPL28, RRM2B, S100A4, S100A7, S100A8, S100A9, S100P, SCARNA9,
SCOC, SDCBP, SEL1L3, SEMA3C, SEMA6A, SERPINA3, SERPINB4, SERPINE2, SERPINH1, SETD6, SGPP2, SHROOM3, SLC16A14, SLC16A4, SLC16A5, SLC25A37, SLC33A2, SLC39A8, SLC6A14, SNCAIP, SPTSSA, SPTSSB, SQSTM1, SRGN, STC1,
STC2, SYNE4, TATDN1, TBL1X, TCN1, TEAD2, TENT5A, TFAM, THNSL2, TLR1, TM7SF2, TMC4, TMEM139, TMEM187, TMEM245, TMEM42, TMEM45A, TMT1A, TNFAIP2, TNFRSF11B, TNFSF9, TNS3, TRAP1, TRAPPC6A, TRIB1,
TRIB2, TRIM2, TSKU, TXNIP, TYMP, UBE2D4, UBR5, VASN, VGF, VSIG10L, WFDC2, WNT5A, XIST, YPEL3, ZDHHC4, ZFP90, ZFPM1, ZNF22, ZNF428, ZNF581
